Set: BC-06-OP01_0.01uM
Species: Homo sapiens
Database: Harmonizome dataset NIBR DRUG-seq U2OS MoA Box Gene Expression Profiles
Description: Dose=0.01uM, Ubo-Qic (Novartis, 14101198)
Link: https://pubchem.ncbi.nlm.nih.gov/compound/14101198
Set type: drug perturbation
Association: gene-drug perturbation associations by differential expression of gene following drug perturbation
Measurement: gene expression by RNA-seq

Increased expression (1):
THOC6
